CRCGN014_HEPG2_3H:A22
Homo sapiens, Harmonizome dataset Carcinogenome Chemical Perturbation Carcinogenicity Signatures

phthalamide 40.2 um perturbation at 3 h in HEPG2 (Carcinogenome)

Set type: small molecule perturbation
Association: gene-small molecule perturbation associations by differential expression of gene following small molecule perturbation
Measurement: gene expression by L1000 assay

Increased expression (22):
- PPARG (peroxisome proliferator activated receptor gamma)
- STK10 (serine/threonine kinase 10)
- PRR15L (proline rich 15 like)
- CYCS (cytochrome c, somatic)
- CEP57 (centrosomal protein 57)
- ATP11B (ATPase phospholipid transporting 11B (putative))
- GPER1 (G protein-coupled estrogen receptor 1)
- GPATCH8 (G-patch domain containing 8)
- EPN2 (epsin 2)
- PIH1D1 (PIH1 domain containing 1)
- TGFBR2 (transforming growth factor beta receptor 2)
- TXNL4B (thioredoxin like 4B)
- UBR7 (ubiquitin protein ligase E3 component n-recognin 7)
- ZFP36 (ZFP36 zinc finger CCCH-type)
- C2CD5 (C2 calcium dependent domain containing 5)
- TIMM22 (translocase of inner mitochondrial membrane 22)
- MAP7 (microtubule associated protein 7)
- DCUN1D4 (defective in cullin neddylation 1 domain containing 4)
- KIF14 (kinesin family member 14)
- TIMM17B (translocase of inner mitochondrial membrane 17B)
- TMEM165 (transmembrane protein 165)
- KIF20A (kinesin family member 20A)

Decreased expression (19):
CDC20, SLC7A5, CASP7, MAPK13, TLR4, LDHD, OXA1L, IARS2, RRP12, TLCD3A, DERA, SOAT2, MPC2, HLA-DMA, IDH1, PRR7, ETNPPL, TP53I3, ASAH1
